Gene set: ACAD10
Species: Homo sapiens
Database: Harmonizome dataset CM4AI KOLF21J CRISPRi Gene Perturbation Atlas
Description: acyl-CoA dehydrogenase family, member 10. This gene encodes a member of the acyl-CoA dehydrogenase family of enzymes (ACADs), which participate in the beta-oxidation of fatty acids in mitochondria. The encoded enzyme contains a hydrolase domain at the N-terminal portion, a serine/threonine protein kinase catlytic domain in the central region, and a conserved ACAD domain at the C-terminus. Several alternatively spliced transcript variants of this gene have been described, but the full-length nature of some of these variants has not been determined. [provided by RefSeq, Nov 2008] (NCBI Entrez Gene Database, 80724)
Set type: gene perturbation
Association: gene-gene perturbation associations by differential expression of gene A following perturbation of gene B
Measurement: gene expression by RNA-seq

Increased expression (266):
LYL1, NECTIN4, RXFP1, FZD1, GABRA4, RASAL3, ESRRB, OVOL1, SPINK2, GABRB1, PRAM1, PROK2, C5AR1, ASGR2, SLC8A3, HORMAD2, GLUD2, CARMIL3, ANKRD42-DT, RTP1, AGT, ALAS2, RAD51AP2, TSGA10IP, ANAPC2,
ADAMTSL2, GPR75, C20orf204, LOXHD1, IRF5, PCDHB11, SLC16A11, FGL2, ACTL10, OR2A7, ZNF98, TSSK6, NPAP1, XPNPEP2, TREM2, SLC6A18, TM4SF20, LRRC10B, PDYN, KCNE2, CPB1, CRIP1, OCSTAMP, SPINK14, BMP1,
LGALS4, MRC1, PRODH, CYP4F12, TRPV2, CLEC19A, APLN, CCDC62, PAX5, CEP295NL, ASB12, OLFM4, SSTR5, TNFSF13, MYOM3, CCNB3, IRF2-DT, JAML, CLXN, LORICRIN, MYOCOS, GRAMD2A, CCDC9B, GIPC3, BEND2,
GPR35, TRPC7, DUSP8, CABCOCO1, CPLANE2, C17orf113, LOC124903372, RAMACL, SMIM31, CFAP73, IHO1, CFAP206, TERB1, GARIN1A, H2BC3, RNF227, FRG2C, SPRR2B, LYLDT1, SLC9A2, OVOL3, C1orf162, TACSTD2, CXCL14, FAM78A,
HAL, MAG, OR7C1, CLEC3A, C1QL3, SEMA3G, MLN, PAPOLB, WNT16, IMPG1, IMPG2, HTR3E, ABCA9, PXDC1, WNT9B, NPIPB7, MS4A13, ITK, MMP1, SLC13A5, OR56A3, DNAH12, CERS3, CDC20B, AQP4,
NUTM1, GCOM1, KLF4, WFDC6, GOLGA6C, ARHGAP20, GFI1B, PTGDR, DNAJC28, PRSS53, PLEKHS1, CMTM5, KCNC2, BMX, VAX1, PCDHGB1, PCDHGB2, IL17REL, PLET1, SERINC4, CDH15, PSG1, TYR, SERPINB3, PCDHAC2,
ADAM12, TTC24, TTC29, MB, GCNT3, MZB1, CFI, OR8B3, ATP10B, C2CD4D, TEKT3, CHI3L2, ANKS4B, KRT80, EGR4, KLK4, PTPN22, MESP1, SIGLEC15, CRHBP, NLRP14, DEFB134, LANCL3, CHAD, SOST,
HIGD1C, CD22, ACADL, GREM1, ADAM29, ISLR2, GPRC5A, ASCL2, MS4A12, ICAM2, OR51I2, SLC10A5, TMEM86B, DNAH2, LYZL1, TAS2R43, CSNK2A3, ITIH2, OR56B4, HIC1, LYPD1, CHGB, C1orf116, SYNDIG1L, TRIM34,
SNAI2, TSPAN15, CD160, TCP1, CYTL1, TMCC3, IAH1, NAA16, SLMAP, CALD1, PKD1L2, MED26, UNC79, SLC29A3, NYAP1, MITF, WNT5A, FBXO43, ADCK5, SLC26A3, NFYB, CNTD1, POMT2, TRIM33, SCN9A,
MRPL57, TMEM147, ZBTB33, RBFOX2, TMEM170A, SCUBE2, H4C8, VCL, MAPRE2, VMA22, AMBRA1, CXXC5, RANBP2, SNX8, RPS6KB2, MICAL3, UBE3A, HROB, KIF1B, MYDGF, KANSL2, PRNP, B9D2, VPS18, ITM2C,
PRKCQ, YKT6, WLS, CWC15, RAB3A, MRPL13, HEATR3, TJP1, FBXW12, WNK3, EP400, CHPT1, HS6ST1, FBXO42, TMEM201, NRXN2

Decreased expression (123):
- MATN4 (matrilin 4)
- RPP14 (ribonuclease P/MRP subunit p14)
- DHX58 (DExH-box helicase 58)
- COX6B2 (cytochrome c oxidase subunit 6B2)
- STAC2 (SH3 and cysteine rich domain 2)
- TMOD1 (tropomodulin 1)
- JMJD7 (jumonji domain containing 7)
- BCORL1 (BCL6 corepressor like 1)
- HEXD (hexosaminidase D)
- PCED1A (PC-esterase domain containing 1A)
- IFI16 (interferon gamma inducible protein 16)
- DUSP26 (dual specificity phosphatase 26)
- CDH6 (cadherin 6)
- PRRT4 (proline rich transmembrane protein 4)
- NACA2 (nascent polypeptide associated complex subunit alpha 2)
- ARGFX (arginine-fifty homeobox)
- ARHGEF33 (Rho guanine nucleotide exchange factor 33)
- UPP2 (uridine phosphorylase 2)
- PDZD7 (PDZ domain containing 7)
- GABRA2 (gamma-aminobutyric acid type A receptor subunit alpha2)
- PITPNM3 (PITPNM family member 3)
- SLC5A2 (solute carrier family 5 member 2)
- SLC5A8 (solute carrier family 5 member 8)
- PRSS36 (serine protease 36)
- STOML1 (stomatin like 1)
- KIRREL2 (kirre like nephrin family adhesion molecule 2)
- MMP28 (matrix metallopeptidase 28)
- ENPP3 (ectonucleotide pyrophosphatase/phosphodiesterase 3)
- SCARA5 (scavenger receptor class A member 5)
- IQCJ (IQ motif containing J)
- ZDHHC11B (zDHHC palmitoyltransferase 11B (putative))
- ENTPD2 (ectonucleoside triphosphate diphosphohydrolase 2)
- PLAC1 (placenta associated 1)
- TENT5C (terminal nucleotidyltransferase 5C)
- INPP1 (inositol polyphosphate-1-phosphatase)
- KLC3 (kinesin light chain 3)
- KLK13 (kallikrein related peptidase 13)
- MSR1 (macrophage scavenger receptor 1)
- SPHKAP (SPHK1 interactor, AKAP domain containing)
- H2BC8 (H2B clustered histone 8)
- SLC7A14 (solute carrier family 7 member 14)
- SAXO4 (stabilizer of axonemal microtubules 4)
- BHLHA15 (basic helix-loop-helix family member a15)
- SPMIP8 (sperm microtubule inner protein 8)
- BCO2 (beta-carotene oxygenase 2)
- B4GALNT3 (beta-1,4-N-acetyl-galactosaminyltransferase 3)
- ANO9 (anoctamin 9)
- KLK10 (kallikrein related peptidase 10)
- PAQR4 (progestin and adipoQ receptor family member 4)
- FMNL1 (formin like 1)
- ZNF692 (zinc finger protein 692)
- LAMC1 (laminin subunit gamma 1)
- TMEM238 (transmembrane protein 238)
- ATXN1 (ataxin 1)
- TULP1 (TUB like protein 1)
- PIERCE1 (piercer of microtubule wall 1)
- MT1F (metallothionein 1F)
- CLEC16A (C-type lectin domain containing 16A)
- CNOT7 (CCR4-NOT transcription complex subunit 7)
- NEK10 (NIMA related kinase 10)
- SMIM47 (small integral membrane protein 47)
- CCNF (cyclin F)
- ITM2B (integral membrane protein 2B)
- POGLUT2 (protein O-glucosyltransferase 2)
- ISG20L2 (interferon stimulated exonuclease gene 20 like 2)
- FAM162B (family with sequence similarity 162 member B)
- HNMT (histamine N-methyltransferase)
- OTOGL (otogelin like)
- CFAP221 (cilia and flagella associated protein 221)
- UBE2G1 (ubiquitin conjugating enzyme E2 G1)
- LGR6 (leucine rich repeat containing G protein-coupled receptor 6)
- PLK3 (polo like kinase 3)
- MRPL15 (mitochondrial ribosomal protein L15)
- RABGGTB (Rab geranylgeranyltransferase subunit beta)
- PRRC1 (proline rich coiled-coil 1)
- SYNJ2 (synaptojanin 2)
- SYNCRIP (synaptotagmin binding cytoplasmic RNA interacting protein)
- MMP26 (matrix metallopeptidase 26)
- ZSCAN9 (zinc finger and SCAN domain containing 9)
- ZNF284 (zinc finger protein 284)
- ULK3 (unc-51 like kinase 3)
- RIMKLA (ribosomal modification protein rimK like family member A)
- ATRIP (ATR interacting protein)
- ULK2 (unc-51 like autophagy activating kinase 2)
- CAMK2N1 (calcium/calmodulin dependent protein kinase II inhibitor 1)
- RAB25 (RAB25, member RAS oncogene family)
- HEYL (hes related family bHLH transcription factor with YRPW motif like)
- CATSPER4 (cation channel sperm associated 4)
- PARD6G (par-6 family cell polarity regulator gamma)
- OSBPL9 (oxysterol binding protein like 9)
- THAP2 (THAP domain containing 2)
- ZRANB1 (zinc finger RANBP2-type containing 1)
- MUC12 (mucin 12, cell surface associated)
- RPL38 (ribosomal protein L38)
- KDM4C (lysine demethylase 4C)
- GPS1 (G protein pathway suppressor 1)
- RNF135 (ring finger protein 135)
- ASPH (aspartate beta-hydroxylase)
- UBXN1 (UBX domain protein 1)
- RASSF4 (Ras association domain family member 4)
- HYKK (hydroxylysine kinase)
- PSMC2 (proteasome 26S subunit, ATPase 2)
- ACAD10 (acyl-CoA dehydrogenase family member 10)
- C12orf43 (chromosome 12 open reading frame 43)
- LMO3 (LIM domain only 3)
- PMM2 (phosphomannomutase 2)
- MOSPD2 (motile sperm domain containing 2)
- FEZ2 (fasciculation and elongation protein zeta 2)
- RNF115 (ring finger protein 115)
- PLPP7 (phospholipid phosphatase 7 (inactive))
- ELMOD3 (ELMO domain containing 3)
- CNEP1R1 (CTD nuclear envelope phosphatase 1 regulatory subunit 1)
- RHPN2 (rhophilin Rho GTPase binding protein 2)
- ESF1 (ESF1 nucleolar pre-rRNA processing protein)
- NFKBIB (NFKB inhibitor beta)
- LSM12 (LSM12 homolog)
- GGPS1 (geranylgeranyl diphosphate synthase 1)
- ORC2 (origin recognition complex subunit 2)
- MDM4 (MDM4 regulator of p53)
- RNASET2 (ribonuclease T2)
- NR1H2 (nuclear receptor subfamily 1 group H member 2)
- NDST3 (N-deacetylase and N-sulfotransferase 3)
- SYNGAP1 (synaptic Ras GTPase activating protein 1)
